linc1315 experiment 68
Mus musculus, LncRNA2Target, expression changes after lncRNA knockdown or overexpression

Genes that go up (72):
- 1810027L02Rik (RIKEN cDNA 1810027L02 gene)
- 5830468F06Rik (RIKEN cDNA 5830468F06 gene)
- 9530036O11Rik (RIKEN cDNA 9530036O11Rik)
- Ankrd33b (ankyrin repeat domain 33B)
- Antxrl (anthrax toxin receptor-like)
- Areg (amphiregulin)
- Arid5a (AT-rich interaction domain 5A)
- Ark2n (arkadia (RNF111) N-terminal like PKA signaling regulator 2N)
- Ccl2 (C-C motif chemokine ligand 2)
- Ccn3 (cellular communication network factor 3)
- Cebpa (CCAAT/enhancer binding protein alpha)
- Chia1 (chitinase, acidic 1)
- Chrm4 (cholinergic receptor, muscarinic 4)
- Col6a2 (collagen, type VI, alpha 2)
- Cplx1 (complexin 1)
- Ctif (CBP80/20-dependent translation initiation factor)
- Cyp4a10 (cytochrome P450, family 4, subfamily a, polypeptide 10)
- D130061D10Rik (RIKEN cDNA D130061D10 gene)
- Foxp4 (forkhead box P4)
- Ganc (glucosidase, alpha; neutral C)
- Gm270 (predicted gene 270)
- Gpd1 (glycerol-3-phosphate dehydrogenase 1 (soluble))
- Gpld1 (glycosylphosphatidylinositol specific phospholipase D1)
- Gsk3a (glycogen synthase kinase 3 alpha)
- Hivep2 (human immunodeficiency virus type I enhancer binding protein 2)
- Il17rb (interleukin 17 receptor B)
- Il6 (interleukin 6)
- Ism1 (isthmin 1, angiogenesis inhibitor)
- Itgb3 (integrin beta 3)
- Klk1b8 (kallikrein 1-related peptidase b8)
- Lasp1 (LIM and SH3 protein 1)
- Lcp1 (lymphocyte cytosolic protein 1)
- Mhrt (myosin heavy chain associated RNA transcript)
- Mpzl3 (myelin protein zero-like 3)
- Myct1 (myc target 1)
- Neu2 (neuraminidase 2)
- Ngf (nerve growth factor)
- Nkx2-9 (NK2 homeobox 9)
- Nr1i3 (nuclear receptor subfamily 1, group I, member 3)
- Or13p3 (olfactory receptor family 13 subfamily P member 3)
- Or2r2 (olfactory receptor family 2 subfamily R member 2)
- Or5m10b (olfactory receptor family 5 subfamily M member 10B)
- Or8b1 (olfactory receptor family 8 subfamily B member 1)
- Or8d6 (olfactory receptor family 8 subfamily D member 6)
- Pacs1 (phosphofurin acidic cluster sorting protein 1)
- Pax9 (paired box 9)
- Pfpl (pore forming protein-like)
- Pnma8b (PNMA family member 8B)
- Psme3ip1 (proteasome activator subunit 3 interacting protein 1)
- Qrfp (pyroglutamylated RFamide peptide)
- Rnf183 (ring finger protein 183)
- Samd9l (sterile alpha motif domain containing 9-like)
- Serpina3g (serine (or cysteine) peptidase inhibitor, clade A, member 3G)
- Shisa3 (shisa family member 3)
- Slc27a1 (solute carrier family 27 (fatty acid transporter), member 1)
- Sox14 (SRY (sex determining region Y)-box 14)
- Ssxb1 (SSX member B1)
- Syn3 (synapsin III)
- Tekt5 (tektin 5)
- Tmem87a (transmembrane protein 87A)
- Tnfsf11 (tumor necrosis factor (ligand) superfamily, member 11)
- Ube2d1 (ubiquitin-conjugating enzyme E2D 1)
- Unc93b1 (unc-93 homolog B1, TLR signaling regulator)
- Uncx (UNC homeobox)
- Upk1a (uroplakin 1A)
- Vcam1 (vascular cell adhesion molecule 1)
- Vip (vasoactive intestinal polypeptide)
- Vmn2r29 (vomeronasal 2, receptor 29)
- Vsig2 (V-set and immunoglobulin domain containing 2)
- Wfdc1 (WAP four-disulfide core domain 1)
- Zfp316 (zinc finger protein 316)
- Zscan10 (zinc finger and SCAN domain containing 10)

Genes that go down (52):
- B230219D22Rik (RIKEN cDNA B230219D22 gene)
- BC017158
- Bod1l (biorientation of chromosomes in cell division 1-like)
- Cdk20 (cyclin dependent kinase 20)
- Ecsit (ECSIT signalling integrator)
- Elavl3 (ELAV like RNA binding protein 3)
- Fbxo25 (F-box protein 25)
- Fmr1 (fragile X messenger ribonucleoprotein 1)
- Glcci1 (glucocorticoid induced transcript 1)
- Gm5589 (predicted gene 5589)
- H1f4 (H1.4 linker histone, cluster member)
- Htra2 (HtrA serine peptidase 2)
- Isoc1 (isochorismatase domain containing 1)
- Itgb1 (integrin beta 1 (fibronectin receptor beta))
- Lpin2 (lipin 2)
- Med20 (mediator complex subunit 20)
- Mpp7 (membrane protein, palmitoylated 7 (MAGUK p55 subfamily member 7))
- Mtss1 (MTSS I-BAR domain containing 1)
- Napepld (N-acyl phosphatidylethanolamine phospholipase D)
- Ncoa6 (nuclear receptor coactivator 6)
- Nemf (nuclear export mediator factor)
- Oxct1 (3-oxoacid CoA transferase 1)
- Pde4dip (phosphodiesterase 4D interacting protein (myomegalin))
- Pgrmc2 (progesterone receptor membrane component 2)
- Phip (pleckstrin homology domain interacting protein)
- Plpbp (pyridoxal phosphate binding protein)
- Plxnb1 (plexin B1)
- Pnma2 (paraneoplastic antigen MA2)
- Ppargc1b (peroxisome proliferative activated receptor, gamma, coactivator 1 beta)
- Ptpn11 (protein tyrosine phosphatase, non-receptor type 11)
- Pwwp2a (PWWP domain containing 2A)
- Rap2a (RAS related protein 2a)
- Reep3 (receptor accessory protein 3)
- Rnf214 (ring finger protein 214)
- Ruvbl2 (RuvB-like AAA ATPase 2)
- Slc25a5 (solute carrier family 25 (mitochondrial carrier, adenine nucleotide translocator), member 5)
- Slc29a2 (solute carrier family 29 (nucleoside transporters), member 2)
- Sltm (SAFB-like, transcription modulator)
- Smpd1 (sphingomyelin phosphodiesterase 1, acid lysosomal)
- Snx27 (sorting nexin family member 27)
- Srek1 (splicing regulatory glutamine/lysine-rich protein 1)
- Tab2 (TGF-beta activated kinase 1/MAP3K7 binding protein 2)
- Tln2 (talin 2)
- Tmem129 (transmembrane protein 129)
- Tmod2 (tropomodulin 2)
- Ubn1 (ubinuclein 1)
- Usp31 (ubiquitin specific peptidase 31)
- Vamp7 (vesicle-associated membrane protein 7)
- Vezf1 (vascular endothelial zinc finger 1)
- Washc4 (WASH complex subunit 4)
- Zfp322a (zinc finger protein 322A)
- Zfp956 (zinc finger protein 956)
